# CPC019 MCF7 24H-BRD-K85818861-10.0

Organism: Homo sapiens
Source: Enrichr library LINCS L1000 Chem Pert
Set type: genes differentially expressed after treatment with a drug or compound
Resource: https://clue.io/

Up-regulated or higher (154):
ABCA5, ABCA6, ABCF2, ABI2, ACHE, ACTL7A, ADARB1, ADCYAP1, ADH5, AGRN, AKR1C3, ALDH1L1, ALOX5AP, ALPG, ALPK3, AMOT, ANGEL2, ANGPT2, ANXA2P1, ANXA2P2, APAF1, APOE, ARHGAP12, ARHGAP19, ARHGAP22,
ARID4B, ARMH3, ASCL1, ATP6V0A1, ATP6V0E1, ATXN2L, BBX, BHLHE40, BIRC2, BMP3, BRD3OS, BTN3A2, CACYBP, CAPN1, CAPRIN1, CARD10, CASKIN2, CBLL1, CCDC144A, CCL17, CCNA2, CD164, CDC14A, CDC20, CEBPB,
CEBPD, CEP68, CEP85, CFH, CLEC11A, CLU, CNDP2, CNTNAP2, COIL, CORO1A, CPSF7, CREB1, CS, CSAD, CXCR6, DBP, DDX31, DICER1, DIO3, DKFZP434A062, DNAH3, DNAJC6, DPM2, DPT, DSG2,
DTL, DUSP22, DYNC1LI2, ECH1, EFNB2, ENSA, EOLA1, EPN2, ETV2, FBXO24, FOXI1, FOXM1, FRMPD4, FSHB, GAPDH, GHR, GNL3L, GTF2H3, GTPBP8, H2BC21, H2BC8, HIC2, HOXB8, HSD17B11, HSP90B1,
IDUA, IFT122, IGF1R, IKBKB, IKZF4, IL16, IL17RC, IMPG1, INSL6, INVS, JAG2, KBTBD11, KCNAB1, KCNK5, KLHL26, L1CAM, MFNG, MIA2, MVB12B, NPHP4, NR0B1, NRF1, PACSIN3, PECR, PKP3,
PLS1, PMM2, PRB1, PRKCI, PRR14, PSORS1C2, PTK2B, PTMA, PTPRC, RAD50, RBM6, RELB, RNF34, SGF29, SHC1, SIGLEC8, SNX6, SPICE1, SYTL2, TADA3, TAPBPL, TATDN2, TCP11L1, TJAP1, TM4SF1,
TRIM2, TTC23, ULK2, ZNF132

Down-regulated or lower (96):
- ADAM3A (ADAM metallopeptidase domain 3A (pseudogene))
- ADAM5 (ADAM metallopeptidase domain 5 (pseudogene))
- ADGRE3 (adhesion G protein-coupled receptor E3)
- ALAD (aminolevulinate dehydratase)
- ALOX12 (arachidonate 12-lipoxygenase, 12S type)
- ALOX12B (arachidonate 12-lipoxygenase, 12R type)
- AMD1 (adenosylmethionine decarboxylase 1)
- AMH (anti-Mullerian hormone)
- ANKHD1 (ankyrin repeat and KH domain containing 1)
- ANKLE2 (ankyrin repeat and LEM domain containing 2)
- ANO10 (anoctamin 10)
- ANXA2 (annexin A2)
- ANXA3 (annexin A3)
- ANXA5 (annexin A5)
- APP (amyloid beta precursor protein)
- ARHGAP28 (Rho GTPase activating protein 28)
- ARL1 (ARF like GTPase 1)
- ASAP3 (ArfGAP with SH3 domain, ankyrin repeat and PH domain 3)
- ATP2B2 (ATPase plasma membrane Ca2+ transporting 2)
- ATP8B4 (ATPase phospholipid transporting 8B4 (putative))
- BAD (BCL2 associated agonist of cell death)
- BCL6 (BCL6 transcription repressor)
- BMP1 (bone morphogenetic protein 1)
- BMP2K (BMP2 inducible kinase)
- BRF2 (BRF2 general transcription factor IIIB subunit)
- C7 (complement C7)
- C8orf44 (chromosome 8 putative open reading frame 44)
- CABIN1 (calcineurin binding protein 1)
- CASKIN2 (CASK interacting protein 2)
- CASP3 (caspase 3)
- CDK10 (cyclin dependent kinase 10)
- CDK17 (cyclin dependent kinase 17)
- CHI3L1 (chitinase 3 like 1)
- CHRNA4 (cholinergic receptor nicotinic alpha 4 subunit)
- CLPTM1 (CLPTM1 regulator of GABA type A receptor forward trafficking)
- CLSTN1 (calsyntenin 1)
- CNOT4 (CCR4-NOT transcription complex subunit 4)
- COASY (Coenzyme A synthase)
- COBLL1 (cordon-bleu WH2 repeat protein like 1)
- COL6A1 (collagen type VI alpha 1 chain)
- COX5B (cytochrome c oxidase subunit 5B)
- DAXX (death domain associated protein)
- DDOST (dolichyl-diphosphooligosaccharide--protein glycosyltransferase non-catalytic subunit)
- DDX19A (DEAD-box helicase 19A)
- DNAAF2 (dynein axonemal assembly factor 2)
- DNASE1L1 (deoxyribonuclease 1 like 1)
- DPP6 (dipeptidyl peptidase like 6)
- DUSP4 (dual specificity phosphatase 4)
- ECEL1 (endothelin converting enzyme like 1)
- EED (embryonic ectoderm development)
- EIF4EBP1 (eukaryotic translation initiation factor 4E binding protein 1)
- EXOSC2 (exosome component 2)
- F2R (coagulation factor II thrombin receptor)
- FERMT2 (FERM domain containing kindlin 2)
- FKBP4 (FKBP prolyl isomerase 4)
- FLNB (filamin B)
- FUT2 (fucosyltransferase 2 (H blood group))
- FXYD3 (FXYD domain containing ion transport regulator 3)
- GAS7 (growth arrest specific 7)
- GDF2 (growth differentiation factor 2)
- GFI1B (growth factor independent 1B transcriptional repressor)
- GIP (gastric inhibitory polypeptide)
- GNAS (GNAS complex locus)
- GNPDA1 (glucosamine-6-phosphate deaminase 1)
- GPX7 (glutathione peroxidase 7)
- GUCA2B (guanylate cyclase activator 2B)
- GUCY1A2 (guanylate cyclase 1 soluble subunit alpha 2)
- GULP1 (GULP PTB domain containing engulfment adaptor 1)
- H2AC6 (H2A clustered histone 6)
- HAL (histidine ammonia-lyase)
- HMGCR (3-hydroxy-3-methylglutaryl-CoA reductase)
- IARS2 (isoleucyl-tRNA synthetase 2, mitochondrial)
- IKBKE (inhibitor of nuclear factor kappa B kinase subunit epsilon)
- IL1B (interleukin 1 beta)
- INPP1 (inositol polyphosphate-1-phosphatase)
- KHDC4 (KH domain containing 4, pre-mRNA splicing factor)
- LPGAT1 (lysophosphatidylglycerol acyltransferase 1)
- LSR (lipolysis stimulated lipoprotein receptor)
- MROH9 (maestro heat like repeat family member 9)
- MRPL19 (mitochondrial ribosomal protein L19)
- NRAS (NRAS proto-oncogene, GTPase)
- OPLAH (5-oxoprolinase, ATP-hydrolysing)
- PCM1 (pericentriolar material 1)
- PTPN21 (protein tyrosine phosphatase non-receptor type 21)
- PTPRC (protein tyrosine phosphatase receptor type C)
- PTPRK (protein tyrosine phosphatase receptor type K)
- RALA (RAS like proto-oncogene A)
- RPS6 (ribosomal protein S6)
- SACK1E (scaffolding CK1 anchoring protein E)
- STAT5B (signal transducer and activator of transcription 5B)
- TENT5A (terminal nucleotidyltransferase 5A)
- TGFBR2 (transforming growth factor beta receptor 2)
- TIMM17B (translocase of inner mitochondrial membrane 17B)
- TNIP1 (TNFAIP3 interacting protein 1)
- TRAM2 (translocation associated membrane protein 2)
- UBE3C (ubiquitin protein ligase E3C)
